Organism: Homo sapiens
Source: Harmonizome dataset NIBR DRUG-seq U2OS MoA Box Gene Expression Profiles
Set type: drug perturbation
Association: gene-drug perturbation associations by differential expression of gene following drug perturbation
Measurement: gene expression by RNA-seq

Increased expression (21):
THOC6, PPDPF, NDUFA11, RPL18A, RPP21, VAPA, RPLP2, ATOX1, RPLP0, RPL31, CRYAB, FAU, RPS29, SLC12A7, NOP56, RPS15, TNRC18, CDC20, DNAH17, RPL18, S100A2

Decreased expression (29):
- DDX27 (DEAD-box helicase 27)
- DHRS2 (dehydrogenase/reductase 2)
- IMPA2 (inositol monophosphatase 2)
- VPS39 (VPS39 subunit of HOPS complex)
- CBX8 (chromobox 8)
- SEPTIN2 (septin 2)
- ZC3H15 (zinc finger CCCH-type containing 15)
- LASP1 (LIM and SH3 protein 1)
- SRPK2 (SRSF protein kinase 2)
- TMEM9B (TMEM9 domain family member B)
- HIKESHI (heat shock protein nuclear import factor hikeshi)
- GPSM2 (G protein signaling modulator 2)
- APMAP (adipocyte plasma membrane associated protein)
- UQCRHL (ubiquinol-cytochrome c reductase hinge protein like)
- KHDRBS3 (KH RNA binding domain containing, signal transduction associated 3)
- B4GAT1 (beta-1,4-glucuronyltransferase 1)
- MTG2 (mitochondrial ribosome associated GTPase 2)
- BTF3L4 (basic transcription factor 3 like 4)
- CEP85 (centrosomal protein 85)
- SLC9A1 (solute carrier family 9 member A1)
- WRNIP1 (WRN helicase interacting protein 1)
- SMAD5 (SMAD family member 5)
- COA5 (cytochrome c oxidase assembly factor 5)
- HPS6 (HPS6 biogenesis of lysosomal organelles complex 2 subunit 3)
- WDR70 (WD repeat domain 70)
- NACA2 (nascent polypeptide associated complex subunit alpha 2)
- TNFSF9 (TNF superfamily member 9)
- SMIM13 (small integral membrane protein 13)
- HNRNPUL1 (heterogeneous nuclear ribonucleoprotein U like 1)

Gene list: AF-76-FL46_0.1uM
Dose=0.1uM, Gabexate, NF-kappaB (NFKB) Activation Inhibitors;MATE1 Inhibitors;Tryptase Inhibitors;AP-1 Inhibitors targeting TPSAB1, SLC47A1, JUN (Novartis, 3447)
Link: https://pubchem.ncbi.nlm.nih.gov/compound/3447
